Organism: Homo sapiens
Source: Harmonizome dataset CMAP Signatures of Differentially Expressed Genes for Small Molecules
Set type: small molecule perturbation
Association: gene-small molecule associations by differential expression of gene following small molecule perturbation
Measurement: gene expression by microarray

Increased expression (98):
SARM1, ADAM23, GNS, ICOSLG, GDAP1, MXD4, TNPO3, IFT27, TACSTD2, BEX4, RPL10, FBXO40, COL3A1, ANKRD1, ACSS3, DNAL4, RHOBTB2, GIT2, NIPAL2, DLX4, PRKCH, GLUL, QKI, UTRN, TFR2,
PLXNA2, NDNF, RBMS2, SCARB2, MAP7, PROSER1, ANKRD6, PTPN21, STAC, CCT6B, TMEFF1, RIPOR1, ZNF358, GGA2, STXBP6, CCNO, CD248, RECQL5, MYH14, NT5M, KRIT1, C3, CUZD1, BTG2, KHSRP,
TIMELESS, ELL2, NTSR1, CEBPA, ABCA3, SULT4A1, TMEM231, CLCN4, STK4, ERN2, MT1F, GPLD1, PTGIS, ADAM22, GLS2, SF3A1, IL27RA, TMEM131L, EML2, TMT1A, CBFA2T2, ACADS, CTSF, BEND5, CASKIN2,
CCNJL, COL2A1, FBXW7, PRAMEF11, SAFB, CCDC9, ZC3H7B, ARHGAP26, RNGTT, RAB5C, P2RY6, LOC729164, RANBP1, SPTBN1, ZNF75D, CAMK4, VEGFA, TCP11L1, ZNF440, CEL, PCDHGA10, MAP2K2, DCT

Decreased expression (94):
- IREB2 (iron responsive element binding protein 2)
- ABTB2 (ankyrin repeat and BTB domain containing 2)
- IRAK4 (interleukin 1 receptor associated kinase 4)
- ALPK1 (alpha kinase 1)
- BRIP1 (BRCA1 interacting DNA helicase 1)
- FOXC1 (forkhead box C1)
- ABHD18 (abhydrolase domain containing 18)
- H2BC10 (H2B clustered histone 10)
- SREK1IP1 (SREK1 interacting protein 1)
- IFNA14 (interferon alpha 14)
- TUBA3C (tubulin alpha 3c)
- TMEM62 (transmembrane protein 62)
- CRIP2 (cysteine rich protein 2)
- PDGFRL (platelet derived growth factor receptor like)
- TRAPPC14 (trafficking protein particle complex subunit 14)
- HOXB9 (homeobox B9)
- TNFSF13 (TNF superfamily member 13)
- FKBP1B (FKBP prolyl isomerase 1B)
- RPAP2 (RNA polymerase II associated protein 2)
- MFSD11 (major facilitator superfamily domain containing 11)
- LRRC37A3 (leucine rich repeat containing 37 member A3)
- SLC3A2 (solute carrier family 3 member 2)
- LYPD3 (LY6/PLAUR domain containing 3)
- DNAAF11 (dynein axonemal assembly factor 11)
- IFT54 (intraflagellar transport 54)
- ATAD3A (ATPase family AAA domain containing 3A)
- ZNF276 (zinc finger protein 276)
- GPR3 (G protein-coupled receptor 3)
- SPATA7 (spermatogenesis associated 7)
- RUSC2 (RUN and SH3 domain containing 2)
- TMOD3 (tropomodulin 3)
- KCTD15 (potassium channel tetramerization domain containing 15)
- SLC25A40 (solute carrier family 25 member 40)
- PPCDC (phosphopantothenoylcysteine decarboxylase)
- MBIP (MAP3K12 binding inhibitory protein 1)
- RPL10L (ribosomal protein L10 like)
- TRMU (tRNA mitochondrial 2-thiouridylase)
- AXIN1 (axin 1)
- ADAM15 (ADAM metallopeptidase domain 15)
- IRF2 (interferon regulatory factor 2)
- SCN1B (sodium voltage-gated channel beta subunit 1)
- RNF121 (ring finger protein 121)
- PIGL (phosphatidylinositol glycan anchor biosynthesis class L)
- SIX1 (SIX homeobox 1)
- ZNF197 (zinc finger protein 197)
- CLSPN (claspin)
- RNF122 (ring finger protein 122)
- EGLN2 (egl-9 family hypoxia inducible factor 2)
- RNF19A (ring finger protein 19A, RBR E3 ubiquitin protein ligase)
- DNAJC28 (DnaJ heat shock protein family (Hsp40) member C28)
- MRNIP (MRN complex interacting protein)
- KBTBD4 (kelch repeat and BTB domain containing 4)
- TBL3 (transducin beta like 3)
- RNF126P1 (ring finger protein 126 pseudogene 1)
- NAG18
- ALG12 (ALG12 alpha-1,6-mannosyltransferase)
- ECM1 (extracellular matrix protein 1)
- NUDT13 (nudix hydrolase 13)
- PNRC1 (proline rich nuclear receptor coactivator 1)
- GRPR (gastrin releasing peptide receptor)
- ANKZF1 (ankyrin repeat and zinc finger peptidyl tRNA hydrolase 1)
- APOL6 (apolipoprotein L6)
- TAGLN3 (transgelin 3)
- APOLD1 (apolipoprotein L domain containing 1)
- ZNF324 (zinc finger protein 324)
- IL4R (interleukin 4 receptor)
- MAN2B2 (mannosidase alpha class 2B member 2)
- SECISBP2 (SECIS binding protein 2)
- RESF1 (retroelement silencing factor 1)
- IFT22 (intraflagellar transport 22)
- SNORA21 (small nucleolar RNA, H/ACA box 21)
- CDK5RAP2 (CDK5 regulatory subunit associated protein 2)
- WDR18 (WD repeat domain 18)
- EFNA3 (ephrin A3)
- HLX (H2.0 like homeobox)
- HAMP (hepcidin antimicrobial peptide)
- GMIP (GEM interacting protein)
- ATG16L1 (autophagy related 16 like 1)
- H3C2 (H3 clustered histone 2)
- ZNF862 (zinc finger protein 862)
- GOLGA8B (golgin A8 family member B)
- NR1H2 (nuclear receptor subfamily 1 group H member 2)
- KRT31 (keratin 31)
- LRRC15 (leucine rich repeat containing 15)
- PMCH (pro-melanin concentrating hormone)
- NQO2 (N-ribosyldihydronicotinamide:quinone dehydrogenase 2)
- CRELD1 (CRELD disulfide isomerase 1)
- SYTL2 (synaptotagmin like 2)
- CCNT1 (cyclin T1)
- SERPINH1 (serpin family H member 1)
- INCENP (inner centromere protein)
- ZNF263 (zinc finger protein 263)
- GPATCH3 (G-patch domain containing 3)
- EDC3 (enhancer of mRNA decapping 3)

Gene set: ramifenazone-5879
